# Pasireotide (acetate)_LoVo

Organism: Homo sapiens
Source: Harmonizome dataset Tahoe Therapeutics Tahoe 100M Perturbation Atlas
Set type: drug perturbation
Association: gene-drug perturbation associations by differential expression of gene following drug perturbation
Measurement: gene expression by RNA-seq

Pasireotide (acetate) perturbation in LoVo cell line (Tahoe Therapeutics)

Increased expression (100):
- RPS6 (ribosomal protein S6)
- EEF1A1 (eukaryotic translation elongation factor 1 alpha 1)
- ITGA2 (integrin subunit alpha 2)
- RPL3 (ribosomal protein L3)
- NPM1 (nucleophosmin 1)
- MYH9 (myosin heavy chain 9)
- ITPRID2 (ITPR interacting domain containing 2)
- KTN1 (kinectin 1)
- TPM3 (tropomyosin 3)
- ASPH (aspartate beta-hydroxylase)
- EZR (ezrin)
- EIF3A (eukaryotic translation initiation factor 3 subunit A)
- HSPA8 (heat shock protein family A (Hsp70) member 8)
- YBX1 (Y-box binding protein 1)
- ITGA6 (integrin subunit alpha 6)
- HSPA9 (heat shock protein family A (Hsp70) member 9)
- HSP90AB1 (heat shock protein 90 alpha family class B member 1)
- MKI67 (marker of proliferation Ki-67)
- TXNRD1 (thioredoxin reductase 1)
- GOLGA4 (golgin A4)
- EEF1G (eukaryotic translation elongation factor 1 gamma)
- EIF4A2 (eukaryotic translation initiation factor 4A2)
- EIF4B (eukaryotic translation initiation factor 4B)
- GOLGB1 (golgin B1)
- KCNK1 (potassium two pore domain channel subfamily K member 1)
- KRT18 (keratin 18)
- PRRC2C (proline rich coiled-coil 2C)
- RPL4 (ribosomal protein L4)
- HNRNPA1 (heterogeneous nuclear ribonucleoprotein A1)
- PPP1R15A (protein phosphatase 1 regulatory subunit 15A)
- SFPQ (splicing factor proline and glutamine rich)
- RPS19 (ribosomal protein S19)
- TMF1 (TATA element modulatory factor 1)
- IQGAP1 (IQ motif containing GTPase activating protein 1)
- DST (dystonin)
- HNRNPU (heterogeneous nuclear ribonucleoprotein U)
- LMO7 (LIM domain 7)
- EIF4G1 (eukaryotic translation initiation factor 4 gamma 1)
- PPFIBP1 (PPFIB scaffold protein 1)
- DNAJC5 (DnaJ heat shock protein family (Hsp40) member C5)
- RPS12 (ribosomal protein S12)
- TAX1BP1 (Tax1 binding protein 1)
- RNF145 (ring finger protein 145)
- PRSS3 (serine protease 3)
- MT2A (metallothionein 2A)
- SLK (STE20 like kinase)
- SERPINB1 (serpin family B member 1)
- PKM (pyruvate kinase M1/2)
- EIF4G2 (eukaryotic translation initiation factor 4 gamma 2)
- RPS2 (ribosomal protein S2)
- SAMD5 (sterile alpha motif domain containing 5)
- CORO1C (coronin 1C)
- SPTBN1 (spectrin beta, non-erythrocytic 1)
- RPL14 (ribosomal protein L14)
- BOD1L1 (biorientation of chromosomes in cell division 1 like 1)
- PCBP2 (poly(rC) binding protein 2)
- DSPP (dentin sialophosphoprotein)
- TXNIP (thioredoxin interacting protein)
- PDZD8 (PDZ domain containing 8)
- TNRC18 (trinucleotide repeat containing 18)
- HNRNPH1 (heterogeneous nuclear ribonucleoprotein H1)
- NDRG1 (N-myc downstream regulated 1)
- BCL2L1 (BCL2 like 1)
- RPL8 (ribosomal protein L8)
- PPP3CA (protein phosphatase 3 catalytic subunit alpha)
- SON (SON DNA and RNA binding protein)
- HNRNPM (heterogeneous nuclear ribonucleoprotein M)
- ERC2 (ELKS/RAB6-interacting/CAST family member 2)
- RRBP1 (ribosome binding protein 1)
- CTBP2 (C-terminal binding protein 2)
- SRSF5 (serine and arginine rich splicing factor 5)
- SRRM1 (serine and arginine repetitive matrix 1)
- RPL36 (ribosomal protein L36)
- DSG2 (desmoglein 2)
- MPRIP (myosin phosphatase Rho interacting protein)
- WWOX (WW domain containing oxidoreductase)
- DIAPH1 (diaphanous related formin 1)
- VEGFA (vascular endothelial growth factor A)
- BRD2 (bromodomain containing 2)
- RPS18 (ribosomal protein S18)
- UBE3A (ubiquitin protein ligase E3A)
- PCM1 (pericentriolar material 1)
- CDC42BPA (CDC42 binding protein kinase alpha)
- YWHAZ (tyrosine 3-monooxygenase/tryptophan 5-monooxygenase activation protein zeta)
- NRDC (nardilysin convertase)
- ANKRD11 (ankyrin repeat domain 11)
- AKAP12 (A-kinase anchoring protein 12)
- KIF5B (kinesin family member 5B)
- PNN (pinin, desmosome associated protein)
- TMEM45B (transmembrane protein 45B)
- RNF43 (ring finger protein 43)
- WARS1 (tryptophanyl-tRNA synthetase 1)
- SLC6A20 (solute carrier family 6 member 20)
- MYL6 (myosin light chain 6)
- MYO10 (myosin X)
- KDM5A (lysine demethylase 5A)
- PRKDC (protein kinase, DNA-activated, catalytic subunit)
- CHD1 (chromodomain helicase DNA binding protein 1)
- BCLAF1 (BCL2 associated transcription factor 1)
- HNRNPA2B1 (heterogeneous nuclear ribonucleoprotein A2/B1)

Decreased expression (100):
- TPT1 (tumor protein, translationally-controlled 1)
- EPS8 (EGFR pathway substrate 8, signaling adaptor)
- RPLP0 (ribosomal protein lateral stalk subunit P0)
- GMDS (GDP-mannose 4,6-dehydratase)
- CD55 (CD55 molecule (Cromer blood group))
- HSPA5 (heat shock protein family A (Hsp70) member 5)
- RPS24 (ribosomal protein S24)
- MYO1E (myosin IE)
- PTPRK (protein tyrosine phosphatase receptor type K)
- GPRC5A (G protein-coupled receptor class C group 5 member A)
- VCL (vinculin)
- ZSWIM6 (zinc finger SWIM-type containing 6)
- F3 (coagulation factor III, tissue factor)
- INTS6 (integrator complex subunit 6)
- MDM2 (MDM2 proto-oncogene)
- GAPDH (glyceraldehyde-3-phosphate dehydrogenase)
- LAMB3 (laminin subunit beta 3)
- PTPRB (protein tyrosine phosphatase receptor type B)
- RPS25 (ribosomal protein S25)
- RPL34 (ribosomal protein L34)
- SLCO1B3-SLCO1B7 (SLCO1B3-SLCO1B7 readthrough)
- IL1RAPL1 (interleukin 1 receptor accessory protein like 1)
- ZC3HAV1 (zinc finger CCCH-type containing, antiviral 1)
- PLAC8 (placenta associated 8)
- KLF5 (KLF transcription factor 5)
- ACTG1 (actin gamma 1)
- EXT1 (exostosin glycosyltransferase 1)
- ARIH1 (ariadne RBR E3 ubiquitin protein ligase 1)
- ACTN4 (actinin alpha 4)
- ANXA2 (annexin A2)
- SERPINB5 (serpin family B member 5)
- MSI2 (musashi RNA binding protein 2)
- RPL9 (ribosomal protein L9)
- RPL27A (ribosomal protein L27a)
- RPL30 (ribosomal protein L30)
- LRRC23 (leucine rich repeat containing 23)
- TSPAN8 (tetraspanin 8)
- MYH14 (myosin heavy chain 14)
- RPL31 (ribosomal protein L31)
- ERO1A (endoplasmic reticulum oxidoreductase 1 alpha)
- IFRD1 (interferon related developmental regulator 1)
- TAS2R14 (taste 2 receptor member 14)
- LDHA (lactate dehydrogenase A)
- HLA-B (major histocompatibility complex, class I, B)
- GDF15 (growth differentiation factor 15)
- SLC9A1 (solute carrier family 9 member A1)
- RPL35A (ribosomal protein L35a)
- AOPEP (aminopeptidase O (putative))
- HSP90B1 (heat shock protein 90 beta family member 1)
- ZFP36L2 (ZFP36 like 2 zinc finger CCCH-type)
- CSTPP1 (centriolar satellite-associated tubulin polyglutamylase complex regulator 1)
- S100A6 (S100 calcium binding protein A6)
- RPS16 (ribosomal protein S16)
- CATSPERB (catsper channel auxiliary subunit beta)
- ARL6IP1 (ARL6 interacting reticulophagy regulator 1)
- PRELID2 (PRELI domain containing 2)
- P3H2 (prolyl 3-hydroxylase 2)
- PDLIM5 (PDZ and LIM domain 5)
- DSG3 (desmoglein 3)
- BACE2 (beta-secretase 2)
- PALLD (palladin, cytoskeletal associated protein)
- TBL1XR1 (TBL1X/Y related 1)
- RIGI (RNA sensor RIG-I)
- PARP14 (poly(ADP-ribose) polymerase family member 14)
- SPINK13 (serine peptidase inhibitor Kazal type 13)
- CANX (calnexin)
- MTHFD1L (methylenetetrahydrofolate dehydrogenase (NADP+ dependent) 1 like)
- TMBIM1 (transmembrane BAX inhibitor motif containing 1)
- VDAC1 (voltage dependent anion channel 1)
- SP100 (SP100 nuclear body protein)
- NT5C2 (5'-nucleotidase, cytosolic II)
- PTMA (prothymosin alpha)
- TC2N (tandem C2 domains, nuclear)
- SLC5A3 (solute carrier family 5 member 3)
- CEACAM5 (CEA cell adhesion molecule 5)
- IFI6 (interferon alpha inducible protein 6)
- RAB1A (RAB1A, member RAS oncogene family)
- TPTEP2-CSNK1E (TPTEP2-CSNK1E readthrough)
- ANKRD17 (ankyrin repeat domain 17)
- AGR2 (anterior gradient 2, protein disulphide isomerase family member)
- SQSTM1 (sequestosome 1)
- PIK3AP1 (phosphoinositide-3-kinase adaptor protein 1)
- FRMD5 (FERM domain containing 5)
- RPL39 (ribosomal protein L39)
- PERP (p53 apoptosis effector related to PMP22)
- NFIA (nuclear factor I A)
- NACA (nascent polypeptide associated complex subunit alpha)
- ATP1B3 (ATPase Na+/K+ transporting subunit beta 3)
- THSD4 (thrombospondin type 1 domain containing 4)
- ABTB2 (ankyrin repeat and BTB domain containing 2)
- NPR2 (natriuretic peptide receptor 2)
- SHROOM3 (shroom family member 3)
- IRF1 (interferon regulatory factor 1)
- RPS20 (ribosomal protein S20)
- RIN2 (Ras and Rab interactor 2)
- PPP1CC (protein phosphatase 1 catalytic subunit gamma)
- RPS13 (ribosomal protein S13)
- NCOA7 (nuclear receptor coactivator 7)
- RAB7A (RAB7A, member RAS oncogene family)
- GNB1 (G protein subunit beta 1)
